CPC011 VCAP 24H-methylandrostenediol-10.0
Homo sapiens, Enrichr library LINCS L1000 Chem Pert

Set type: genes differentially expressed after treatment with a drug or compound
Resource: https://clue.io/

Up-regulated or higher (79):
TRAPPC6A, PNMA2, EDEM3, SPP1, ALDH6A1, PAFAH1B1, HCRTR2, AKR1C2, KLHL22, DNMT3L, HPRT1, CA14, ATP2B1, CPT1A, F11R, FBXL6, SOS2, BAX, EPN2, CDR1, HEXA, ARFGAP2, ADH5, NPRL3, GPR161,
BABAM2, ARHGAP35, ZC3H7B, PDCD1LG2, HSD17B6, MOG, ATP11B, DIMT1, LRRC14, EED, ARID5B, COL4A3, APBB2, FERMT2, SPAG7, BTD, DLG1, HDAC1, PROS1, GNG5, BARX2, P2RY13, NEUROG3, DPYSL4, ADAMTS8,
PIGF, SHTN1, BRD3OS, NUP210, DCUN1D4, ME2, BHLHE40, CYP2A7, CFH, FBXO11, IGLV6-57, MARS1, MBNL1, ATF7IP, WSB1, BAIAP2, ZW10, AZI2, FAM20B, ESS2, GRM4, DPM2, C1orf56, PTPRB, ERG,
APBA1, CTBP2, GLP1R, CLINT1

Down-regulated or lower (159):
ABAT, ABCA1, ACOT13, ACTB, ACTN4, ACTR5, ADAM5, ADCY1, ADGRB1, ADI1, ADM, ADRB2, AGPAT1, AKT1, ALDH18A1, AMD1, AMH, ANGPTL4, ANKRD12, ANKRD2, ANKRD27, ANKRD34C, ANO10, AOX1, AP1S1,
APAF1, APPBP2, ARHGDIB, ARHGEF40, ARL1, ARMC8, ARMC9, ARMCX5, ARSB, ASB1, ASRGL1, ASS1, ATN1, ATP5MJ, ATP6V0A2, AURKA, B3GALT4, BAD, BAHD1, BCAP29, BCKDHB, BTF3P11, BTN3A1, C2CD2, CAPZB,
CASKIN2, CASP10, CCDC91, CCNC, CD47, CD86, CDC14A, CDC16, CDK14, CDKL5, CDKN2D, CES3, CHIC2, CHML, CIAO3, CLDN18, CLDN9, CLK4, CNGB3, CNOT3, CNOT4, CNOT8, COA1, COASY, COL4A6,
COL5A1, CYP2D6, DAXX, DCAKD, DDB2, DEGS1, DLGAP1, DUSP3, EED, EGFR, FAM215A, FERMT2, FGF14, FGF18, FGFR3, FOLH1, FRAT2, FUBP1, GABBR2, GABRG2, GFI1B, GFPT1, GK, GMPR2, GNAI1,
GNB3, GPATCH3, GRID2, GRK3, GTPBP4, GUCA2B, GUCY1A2, H2AC8, H2BC5, HGF, HNRNPC, IFI44L, IKBKE, IL17RC, IL1B, IL27RA, INPP5B, IREB2, IRF1, ITGB5, JADE2, JMJD6, KDSR, KIFBP, LAGE3,
LINC00652, LSR, MAPKAPK5, MAPRE3, MYL9, NPEPL1, NPR2, OXCT1, PAK4, PIP4K2B, PLEKHH3, PLSCR2, PLSCR4, PRX, PSME2, REEP4, REEP5, RPA1, SACK1E, SLC29A1, SMNDC1, SPTAN1, STAT5B, TADA3, TEAD3,
TGFBR2, TIMM17B, TIMM9, TPD52L2, TRPM3, TSLIG2, WASF3, XK, ZC2HC1C
